Set: Genes Up-Regulated In Expression In hESCs With Different Htt CAG Repeat Length GSE66769
Species: Mus musculus
Database: Enrichr library HDSigDB Mouse 2021
Study: GSE66769
Set type: gene signatures collected for Huntington's disease research
Resource: https://www.hdinhd.org/

Genes (11):
- Mia2 (MIA SH3 domain ER export factor 2)
- Neat1 (nuclear paraspeckle assembly transcript 1 (non-protein coding))
- Trim52 (tripartite motif-containing 52)
- Xist (inactive X specific transcripts)
- Snhg5 (small nucleolar RNA host gene 5)
- Sohlh2 (spermatogenesis and oogenesis specific basic helix-loop-helix 2)
- mt-Nd4 (NADH dehydrogenase 4, mitochondrial)
- mt-Nd6 (NADH dehydrogenase 6, mitochondrial)
- mt-Nd4l (NADH dehydrogenase 4L, mitochondrial)
- Rps28 (ribosomal protein S28)
- mt-Nd5 (NADH dehydrogenase 5, mitochondrial)
